Organism: Homo sapiens
Source: Harmonizome dataset NIBR DRUG-seq U2OS MoA Box Gene Expression Profiles
Set type: drug perturbation
Association: gene-drug perturbation associations by differential expression of gene following drug perturbation
Measurement: gene expression by RNA-seq

Increased expression (78):
RPS2, UBA52, SERP1, FAU, RPL28, COX8A, LMNA, HMGA1, SSR4, MT1E, TUBB, PSMB6, S100A6, GAPDH, UBC, RPS15, RPS27, SCAND1, MFSD2B, RPLP2, RPL37A, NDUFA11, COX6B1, ROMO1, APEH,
RPL18A, NDUFS7, PSMB3, CCNI, TMEM147, TBCB, C12orf57, MLF2, RPL38, TIMM44, NDUFA13, ZNRD2, UBB, P4HB, KLHDC3, PLPP2, FTL, NDUFB10, COX6A1, LGALS1, SNRPD2, SCAMP3, BLVRB, TAF10, SEC61A1,
CYP4F2, SSNA1, TMEM9, GADD45GIP1, ATOX1, FAHD2A, IFITM3, KEAP1, SELENON, MT2A, KRT18, ERGIC3, GALE, PHPT1, GRINA, YDJC, CALR, PSMC3, S100A2, DHX37, RPS5, POLD2, MZT2B, ETFB, TPM2,
RPS29, PAQR4, BOP1

Decreased expression (65):
RPL11 SPG21 TPD52 EEF1A1 TARDBP NFKBIA UBE2E3 CLPTM1L MCM3 HNRNPAB PABPC4 CMTM3 TPM1 WDR33 RPL3 CALM2 RPL6 TPT1 TNNT1 TMSB4X MAEA RRM2 YBX1 FHL2 ELAVL1
RXYLT1 RPS4X PPP4R1 LIMCH1 MRFAP1 HNRNPD FSTL1 CBX1 MRGBP STMN1 MTCH1 SF1 HNRNPA2B1 POTEF STK38 MAPK8 PCLAF CDYL2 UBAP2 ACLY LRRC37B CPA4 PGK1 YBX3 IST1
CCT6A RBPJ RPL27A NCBP2AS2 RPL5 C1orf216 RPL12 PPM1G PIF1 SRSF5 MAP1B RFTN1 SLBP DKK3 INPP4A

Set: AB-26-BE29_10uM
Dose=10uM, Bis(5-amidino-2-benzimidazolyl)methane targeting PLG, PROC, TPSAB1, TPSB2 (Novartis, 2387)
Link: https://pubchem.ncbi.nlm.nih.gov/compound/2387
